Arcyriaflavin-A
Homo sapiens, Enrichr library LINCS L1000 Chem Pert Consensus Sigs

Set type: genes differentially expressed after treatment with a drug or compound
Resource: https://maayanlab.cloud/sigcom-lincs/#/Download

Up-regulated or higher (244):
ACD, ADAM28, ADGRG6, AGR2, AGRN, AKR7A2, AKR7A3, ALCAM, ALDH1A3, AMIGO2, ANO1, ANXA1, ARHGEF2, ARMCX1, ARMCX2, ASCC1, ASCL1, ATP5MC2, BANK1, BASP1, BAZ2B, BEX1, BLNK, BTG1, CAPNS1,
CAPRIN1, CBS, CCL18, CCNG2, CCNI, CD163, CDK5RAP3, CHAC1, CHD3, CITED2, COA3, COL9A2, COMT, CRABP2, CRLF1, CSNK1A1, CSNK2B, CSRP1, CST3, CTBS, CUTA, CYBA, CYP1A1, CYP1B1, DDAH1,
DDIT3, DDIT4, DDX60, DHRS7, DHRS9, DNAJC12, EAPP, EFHD1, EIF4B, EIF4EBP1, EPHX1, ERLIN2, ERP29, F8, FGFR1, FLOT2, FUT9, FXYD2, GALNT7, GNE, GNG5, GOLPH3L, GPNMB, GRB10, GRN,
GSE1, GSTM3, GSTZ1, GULP1, HERC6, HERPUD1, HLA-B, HLA-C, HLA-F, HMGB3, HMOX1, HNMT, HNRNPA1, HS3ST1, ICA1, IFI27, IFI35, IFI44, IFIT1, IFIT3, IFITM1, IFITM2, IFITM3, IFT20, IGFBP1,
IGFBP2, IGFBP4, IL1R1, ISG15, KBTBD11, KCNJ16, KCTD12, KIAA0753, KRCC1, KRT18, KRT19, LACTB2, LETMD1, LMO3, MAOA, MATN2, MDK, MGLL, MGP, MID1IP1, MRPS18B, MT1E, MT1F, MT1G, MT1H,
MT1HL1, MT1X, MT2A, MUC5AC, MX2, MXI1, MYL6B, MYO6, NAV2, NBR1, NDFIP1, NINL, NMNAT2, NR2F6, NTS, NUPR1, OARD1, OAS2, OASL, OGDHL, OGT, ORAI3, PAN2, PCGF2, PCP4,
PDGFC, PENK, PFDN5, PGLS, PHGDH, PHLDA1, PIGP, PIK3IP1, PKP4, PLAAT3, PLPP3, PLXNB2, POLD4, POLR2I, PPDPF, PPP1R11, PRR7, PSMB8, PTHLH, RAB13, RAMP1, RAP1GAP, RBBP8, RCBTB2, REV3L,
RGL2, RNF5, RPL35A, RPS27L, S100A11, SCAND1, SCG5, SCNN1A, SDC3, SEL1L3, SELENOP, SERF2, SERPINB1, SFTPB, SH3GLB1, SHMT2, SLC1A4, SLC22A1, SLC25A24, SLC35E2B, SLC75A1, SMAD3, SORBS3, SP110, SPATA20,
SPG11, SPIB, SQSTM1, SS18, STAT6, STEAP3, SYT1, TBCB, TCEA1, TCF12, TESC, TFPI, TGIF1, TLR4, TMEM258, TMT1A, TOM1L1, TOR1AIP1, TP53, TPBG, TPD52L1, TRIB3, TRIM22, TRPS1, TSC22D3,
TSPAN1, TUBB2B, TXNDC9, UCHL1, VAPA, VAT1, VEZF1, VPS28, WASHC4, WDR19, WDR45, WFDC2, WSB1, ZBTB20, ZHX2, ZMIZ1, ZNF580, ZNF706, ZSCAN18

Down-regulated or lower (249):
AADAC, ABCC4, ADARB1, ADH1B, ADM, AGT, ANAPC1, APOB, APOLD1, AQP3, ARAP2, ARPC5L, ASRGL1, ATAD2, ATP11B, ATP1B3, AUTS2, BHLHE41, BID, BIRC5, C1S, C3, CA2, CAST, CCL20,
CCL5, CCN3, CCNB1, CCNB2, CCND2, CD200, CD300A, CD36, CD55, CDC25A, CDH1, CDKN3, CEACAM1, CHI3L1, CHP1, CILP, CKS2, CLIC5, COL10A1, COL11A1, COL5A2, COL6A3, CORO1A, CTSV, CX3CR1,
CYCS, CYP4B1, DBF4, DCN, DCT, DES, DHRS2, DLD, DLK1, DNAJA3, DNAJB1, DSC3, DTL, DUSP7, EDNRB, ELP1, EPYC, EXT1, FABP1, FABP4, FABP7, FASTKD5, FBLN5, FCER1A, FGF13,
FGFR3, FHOD3, FILIP1L, FOLR1, FRZB, FSD1, GCH1, GGH, GIMAP6, GMPR, GNLY, GPC3, GPRC5A, GRWD1, GZMA, GZMB, GZMH, GZMK, HAT1, HBS1L, HIC2, HILPDA, HK2, HMG20B, HMGCS1,
HMGCS2, HOPX, HSDL2, HSPA1A, HSPA2, HSPH1, IDH3A, IER5, IL20RA, IL32, IL7R, IQGAP2, ITGA6, ITM2A, JCHAIN, JMJD6, KANK1, KIF14, KLHL41, KLK10, KLK6, KPNA2, KPNA3, LDB3, LEF1,
LGALS2, LGR5, LOX, LRRC15, LRRC17, LRRN3, LTF, LYPD3, MAD2L1, MAGEB2, MAN2A1, MAOB, MAP7, MCAM, MFAP5, MFSD12, MICAL2, MKI67, MME, MPZL2, MUC16, MXRA7, MYL2, MYOT, NAA15,
NAMPT, NDNF, NEDD9, NLRP2, NMT2, NNMT, NPTX2, NR4A1, NRN1, NXT1, PARP2, PBK, PCK1, PCNA, PCOLCE2, PCSK5, PDGFRL, PDLIM3, PDZD2, PGK1, PI3, PIK3R1, PLA2G2A, PLAT, PLN,
PLXNC1, PRC1, PRF1, PRKD3, PRPF4, PRR5L, PTGDR, PTGER4, PUF60, QPCT, REEP1, RGS1, RGS2, RNF125, RORA, RPS4Y1, RRM2, RRP1B, RTN1, S100A8, S100A9, S100P, SAR1A, SCD, SCGB1D2,
SCGB2A1, SCGB2A2, SEMA6A, SERINC5, SERPINA1, SGK1, SIK1, SLAMF7, SLC16A1, SLC1A3, SLC25A4, SLC26A3, SLC27A3, SLC35D1, SLC39A14, SLC6A8, SLIT2, SLPI, SMPX, SNAI2, SOD2, SORBS1, SPARC, SPARCL1, SPON1,
SPTBN1, SRC, SSR3, ST6GALNAC2, ST6GALNAC5, SUB1, TFRC, TGFBI, TGFBR3, TGM2, TIMM17A, TIMP3, TMC6, TMEM158, TNNC1, TPPP3, TRIM14, TSC22D2, TUBA4A, UGT2B28, UPK3B, USP7, WT1, XCL1
